Silenced gene: MTRF1L
Species: Homo sapiens
Database: CM4AI KOLF21J CRISPRi Gene Perturbation Atlas, Harmonizome

Up-regulated genes (235):
AANAT ADTRP AKR1C8 AKR7A3 ALG10B ALOXE3 ANKRD53 APBB1IP APH1B APP ARGFX ARHGAP30 ARL14EPL ATP10D BANK1 BEX5 BHMT BPIFC BRCC3 BST1 C11orf16 C1orf141 C5orf52 C6orf58 CA5B
CACNA1B CAD CALHM3 CASQ2 CCDC120 CCDC17 CD37 CERKL CFAP61 CIITA CIMIP4 CLDN14 CLEC5A CLTA COL19A1 COL3A1 CPLX4 CSF2RB CYB5D2 CYLC1 CYP3A4 DACT1 DDX21 DHRS9 DIO1
DRD5 DUOXA1 DYNC2I1 EIF1 EMX2 ETV7 EVPLL FAM110A FAM167A FAT1 FBN1 FGF7 FIMP1 FOXO6 GALNT1 GATA4 GDF9 GJD4 GLYR1 GNAT3 GOLGA6B GPR19 GRIK5 GUCY2F HCRTR2
HES2 HIPK4 HMGCL HRH4 HSPB9 ICAM5 ICMT IHO1 INTS7 IRX1 ITGB7 JADE1 KCNJ8 KCNK9 KCNV1 KIAA1755 KLK12 KRTAP13-4 KRTAP4-9 LAMB3 LANCL3 LBX2 LIFR LOC112694756 LOXL4
LRRN3 LRTM2 LY6L LY96 LZTR1 MAB21L3 MACC1 MAD2L2 MAK16 MB MEOX1 METAP1 MGP MINAR2 MIS12 MLC1 MME MMP13 MRPL34 MS4A14 MSH4 MUC6 MUCL3 MUSK MYBPHL
MYPN MZB1 NLRP10 NOD2 NOX3 NPAP1 NR2F2 NUTM2D OLIG2 OR2A12 OR56A4 OR5B12 OR8D4 ORM2 P2RX6 PAGE2B PALB2 PCDHB7 PDE6C PIK3R6 PLAAT3 PLAC9 POPDC2 POSTN PPP1R16A
PRSS1 RAP1A RASA4 RASSF10 RAX2 RBM4B RGN RHOT1 RNF187 RNF222 RNF39 ROPN1 RPL35A RPL38 RRP7A SCG5 SELENOM SERINC1 SERPINA11 SERPINB3 SIGLEC9 SIGLECL1 SIX4 SLC10A3 SLC12A3
SLC14A1 SLC25A2 SLC25A37 SLC25A45 SLC2A3 SLC35G6 SLC6A4 SLITRK5 SLN SMIM45 SMIM5 SORCS3 SOSTDC1 SPACA5 SPATA4 SPDYE4 SPDYE9 SPNS3 SPON2 SRARP SRGAP1 SRL SSTR1 STC1 SUPT6H
TAS2R50 TBC1D3L TBX20 TCERG1L TCHH TEX52 TF THRSP TIPE1 TLR7 TMEM150C TMEM184A TMEM64 TNFRSF19 TNFSF4 TNRC6A TPSD1 TRIM55 TRPM8 TTC9B TUBB1 TUBB8 TXNRD1 UBE3D UCP3
UGT2B7 ULBP1 WDHD1 WFDC13 WNT16 ZC3H11D ZFP69B ZFP92 ZNF726 ZNF780B
